Organism: Homo sapiens
Source: Enrichr library LINCS L1000 Chem Pert
Set type: genes differentially expressed after treatment with a drug or compound
Resource: https://clue.io/

Up-regulated or higher (44):
ADH5, AKT1, ALDH7A1, ALG8, ANP32A, AP2S1, ARHGEF3, ASRGL1, ATP6V0E1, C11orf71, C2CD5, C5, CCL25, CDKN2D, COL8A2, CRYGB, DCAF10, DNAH9, DYNC2LI1, FAM13B, FERRY3, GPD2, GRID2, GYS1, HLF,
HSD17B11, JPT2, JUN, KLK3, MAIP1, MNAT1, MVB12B, NR2F6, ODAD2, PPARG, PRCP, RAD50, RBM15B, SMNDC1, SNCA, TRIM13, UBE2C, UBQLN2, VWA7

Down-regulated or lower (23):
EID1, HROB, ZNF586, GAPDH, EML3, FAM120A, RPN1, IGHM, MELK, FAM131B, HFE, ABCA1, HADHA, ABHD2, CENPC, HSPH1, DHRS2, APOF, DICER1, BSPRY, EGFR, ETV5, CDC45

Set: CPC006 A375 6H-BRD-K73261812-10.0
